Organism: Homo sapiens
Source: CM4AI KOLF21J CRISPRi Gene Perturbation Atlas, Harmonizome

Up-regulated genes (276):
AACS, AASS, ABCA2, ABCB11, ABCC9, ABLIM3, ACOT1, ACP4, ACSM5, ACTL10, ADAM8, ADAP1, ADGB, ADGRG1, ADRB3, AHNAK2, ALDH1A1, AMER3, ANKS4B, ANPEP, AOC2, APOB, APRT, AQP6, ARHGAP24,
ARHGAP36, ARHGAP9, ASAH2, ASTN2, ATG4A, AWAT1, BAX, BCAS4, BCL7B, BIRC3, BSND, BTNL8, C10orf90, C11orf91, C17orf113, C19orf85, C1orf162, C1orf74, C1orf87, C7orf57, C8orf74, CABP4, CCDC163, CCDC42, CCDC70,
CCDC88A, CCL26, CCNP, CCS, CD200R1L, CD24, CD46, CD48, CD86, CDCA4, CDYL2, CELA1, CELF4, CFAP65, CHTF8, CLRN1, CNR2, CORIN, COX7B2, CPNE5, CRIP2, CSNK2A3, CTAGE9, CTF1, DEF8,
DEPP1, DNAAF6, DNAH10, DNAH12, DPPA3, DRC1, DYNLT2, ECEL1, EEF1E1, EFCAB3, EFEMP2, EIF2S3B, EMCN, ERAS, ERRFI1, ESPNL, FBP1, FBXW4, FCGR2A, FGF6, FKBP9, FLRT1, FMO1, FOSB, FOXQ1,
FZD8, GALNT8, GAMT, GLRB, GPR162, GPRC6A, GRK1, H4C11, HCK, HES2, HIVEP1, HNF1B, HSD11B1L, HSD17B10, HTRA4, IFIT1B, IQCN, ITGA10, ITGB3, ITGBL1, ITPRID1, JUN, KCNMB1, KDM8, KIAA0825,
KLF1, KLF5, KLK4, KRT222, KRT3, KRTCAP3, KY, LAMA2, LCP2, LGALS4, LGALS7B, LRG1, LRRC32, LRRTM2, LTBP2, LYG2, LYPD5, MAB21L2, MAP3K1, MAP3K3, MAP7, MATCAP2, MBIP, MBOAT4, MDFIC2,
MEIOB, MEPE, MGAT4D, MMP17, MORN5, MOS, MT1M, MTG1, MUCL3, NCR3LG1, NDUFAF4, NFIX, NHLRC1, NOTO, NPIPA2, NPSR1, NPY1R, NTRK1, NUTM2G, OPRL1, OR2AT4, OR4D1, OR4D2, OR56A1, OR7A17,
P2RX3, PAAF1, PCDHB8, PDE1B, PDE3B, PDE4B, PDZRN4, PGAM4, PGLYRP1, PIWIL3, PLAC8, PNMA8C, PNOC, PRAM1, PRDM6, PRKRIP1, PSORS1C1, PTGR1, PTK2, RAD21L1, RAI2, RD3, RNF222, RTL5, SAP25,
SAXO5, SCRT2, SCT, SCYL1, SELPLG, SERTM1, SEZ6L, SGCG, SGSM1, SHISA3, SIM2, SIX3, SLC15A5, SLC3A1, SLC52A1, SLC6A13, SLC7A4, SLCO1C1, SLITRK1, SMIM41, SMLR1, SMYD2, SPACDR, SPARCL1, SPATA12,
SPATS1, SPDYE6, SPINK14, SPRR2F, SPX, SRD5A2, STAP1, STAR, STAU2, STK38, STPG3, SUN3, SYCP2, SYPL1, SYT14, TBC1D26, TBX15, TEX48, TEX55, TEX9, TFEB, THEM5, THPO, TMEM229A, TMEM86A,
TMEM86B, TMPRSS6, TNFRSF6B, TNS4, TPH1, TRAT1, TRH, TRIM73, TRPV5, TSPAN15, TXNRD1, UBE2U, UFSP1, UPK2, USP26, USPL1, WDR93, WFDC10A, XYLT2, ZACN, ZC3H11A, ZMAT4, ZNF563, ZNF610, ZNF648,
ZNF669

Silenced gene: SPIN4
